# BB-31-EB45_0.1uM

Organism: Homo sapiens
Source: Harmonizome dataset NIBR DRUG-seq U2OS MoA Box Gene Expression Profiles
Set type: drug perturbation
Association: gene-drug perturbation associations by differential expression of gene following drug perturbation
Measurement: gene expression by RNA-seq

Dose=0.1uM, Pfi-4, BRPF1B;BRPF1B inhibitor targeting BRPF1 (Novartis, 40642506)

Increased expression (24):
PPIH, OAZ1, MYL2, RPS18, SPCS1, MYL9, VPS4A, GAPDH, PITX1, DAD1, NUP93, M6PR, RPS11, CANT1, RPL18A, CDC20, EIF3G, FKBP1A, RPS16, SYNGAP1, SEMA4A, DCTN3, CALR, ADIG

Decreased expression (11):
ARF6, BMP4, TMEM237, ADD3, RPL32, GABARAPL1, GOLGA4, SOX18, C1QBP, METTL27, SENP6

Link: https://pubchem.ncbi.nlm.nih.gov/compound/40642506
